BRD-K47517065
Homo sapiens, Harmonizome dataset LINCS L1000 CMAP Chemical Perturbation Consensus Signatures

Set type: small molecule perturbation
Association: gene-small molecule associations by differential expression of gene following small molecule perturbation
Measurement: gene expression by L1000 assay

Increased expression (45):
- PAN2 (poly(A) specific ribonuclease subunit PAN2)
- TTLL3 (tubulin tyrosine ligase like 3)
- FASTKD5 (FASTK mitochondrial RNA regulator 5)
- MT2A (metallothionein 2A)
- MATN2 (matrilin 2)
- SYNGR3 (synaptogyrin 3)
- CAST (calpastatin)
- TAF1 (TATA-box binding protein associated factor 1)
- CSRP1 (cysteine and glycine rich protein 1)
- R3HDM2 (R3H domain containing 2)
- FYCO1 (FYVE and coiled-coil domain autophagy adaptor 1)
- ATG16L1 (autophagy related 16 like 1)
- MT1X (metallothionein 1X)
- MAFB (MAF bZIP transcription factor B)
- AMT (aminomethyltransferase)
- TP53TG1 (TP53 target 1)
- TCEA2 (transcription elongation factor A2)
- ADGRG3 (adhesion G protein-coupled receptor G3)
- HHIPL2 (HHIP like 2)
- BTN3A3 (butyrophilin subfamily 3 member A3)
- LMTK1 (lemur tail kinase 1)
- LST1 (leukocyte specific transcript 1)
- NPEPL1 (aminopeptidase like 1)
- GPR137 (G protein-coupled receptor 137)
- GADD45G (growth arrest and DNA damage inducible gamma)
- DGLUCY (D-glutamate cyclase)
- POM121 (POM121 transmembrane nucleoporin)
- CNR2 (cannabinoid receptor 2)
- CRYGD (crystallin gamma D)
- PDZD8 (PDZ domain containing 8)
- SYT1 (synaptotagmin 1)
- HSD11B1 (hydroxysteroid 11-beta dehydrogenase 1)
- WASF1 (WASP family member 1)
- DIO3 (iodothyronine deiodinase 3)
- SPTBN4 (spectrin beta, non-erythrocytic 4)
- CER1 (cerberus 1, DAN family BMP antagonist)
- ACAD10 (acyl-CoA dehydrogenase family member 10)
- BCAS1 (brain enriched myelin associated protein 1)
- INHA (inhibin subunit alpha)
- FGGY (FGGY carbohydrate kinase domain containing)
- BTK (Bruton tyrosine kinase)
- KCNQ1 (potassium voltage-gated channel subfamily Q member 1)
- MUC6 (mucin 6, oligomeric mucus/gel-forming (gene/pseudogene))
- PTPRN2 (protein tyrosine phosphatase receptor type N2)
- ZBTB39 (zinc finger and BTB domain containing 39)

Decreased expression (55):
ZDHHC6, GNAS, SCRN1, PDE3B, PDE1C, SERBP1, HOXA2, UCHL3, ART3, LUM, CNPY3, CALB2, SLCO4A1, UXS1, CYCS, SPHK1, PRPSAP1, SEC23IP, ADAMTS6, SYCP2, SHQ1, PSME3, CDH12, ANP32E, MAGEB1,
IKBKE, DHX32, PURA, CLTA, B4GALT1, SLC19A3, IFNA16, GGCT, MFGE8, GABRP, ARHGEF11, EN1, PFDN2, FIRRM, NALF1, CHRNA1, MAP3K1, ARHGAP5, ACSL5, LMO7, EIF2B1, PEX19, KIAA1549L, GPX7, AFAP1,
GS1-600G8.3, UGGT2, MIS18A, TNMD, SPIB
